Organism: Homo sapiens
Source: Enrichr library LINCS L1000 Chem Pert
Set type: genes differentially expressed after treatment with a drug or compound
Resource: https://clue.io/

Up-regulated or higher (11):
- PTMA (prothymosin alpha)
- APOA1 (apolipoprotein A1)
- EPS15 (epidermal growth factor receptor pathway substrate 15)
- CLEC4A (C-type lectin domain family 4 member A)
- CYP2A7 (cytochrome P450 family 2 subfamily A member 7)
- CTSL (cathepsin L)
- INTS1 (integrator complex subunit 1)
- ATP6V0E1 (ATPase H+ transporting V0 subunit e1)
- BAIAP2 (BAR/IMD domain containing adaptor protein 2)
- ATP5MJ (ATP synthase membrane subunit j)
- CDH17 (cadherin 17)

Down-regulated or lower (14):
NALF2, RRP8, DDX5, BTF3P11, AMZ2, EED, COLGALT2, ZNF586, FKBP4, BATF, KLHL21, ALDH3A2, ACSBG1, DSG2

Gene set: CPC014 VCAP 6H-s1266-10.0
